Organism: Homo sapiens
Source: Harmonizome dataset CM4AI KOLF21J CRISPRi Gene Perturbation Atlas
Set type: gene perturbation
Association: gene-gene perturbation associations by differential expression of gene A following perturbation of gene B
Measurement: gene expression by RNA-seq

Increased expression (283):
SP140L, SERPINA10, KCND1, ADRA1D, SLC25A41, TRDN, UPK3A, ELAVL4, TMEM187, SUSD2, NAP1L5, RHBDL1, PRB3, LIMS2, PIRT, SH2D5, SPMIP9, NPB, PNMA8C, MS4A4A, DNAH10, SLC5A8, SPHK1, CLCN1, PF4,
IZUMO3, DLX4, SDR9C7, LRRC14B, CTRC, ADCK5, NOD2, CELF6, UPB1, PI15, SPINK2, TMEM176B, GPR151, BTK, HYAL4, CCL5, LRRC63, NAA11, LBX2, PTK6, MYO1A, ATG4A, HRG, MYL5, THEMIS,
PNLDC1, ADAT3, C8orf74, NEUROG2, ZNF560, SLC22A13, TNC, OPRL1, FAM221B, LCN12, SPNS2, PARP10, PSCA, PRSS36, CCDC83, CIROZ, SMTNL1, MAP6D1, OR7D2, CNTN6, MOV10L1, PABPC1L2A, ARHGAP15, CELA2A, PIWIL3,
SLC12A3, FAM186A, SPATA22, TSPAN8, SPATA31H1, CSP2, RAMACL, H4C12, IQCN, UBE2L5, TERB1, LOC122539214, SEPTIN4, H1-6, FDXACB1, C1QTNF1, ESR1, MYH13, SPMAP2L, NTRK2, PIGZ, TSSK6, GPR75, SIX2, HMGCLL1,
CHADL, FGF23, NPAP1, GIP, ARHGDIG, ZNF436, GDF15, TMEM236, HPR, CYP2F1, TEX101, LTBP2, PCDHB13, RHOXF2, PRB2, SCRG1, ACOT1, RXFP1, EBI3, PKDREJ, KRT17, MESP2, TAPBPL, COL9A2, GLRB,
PRSS51, KANK4, TMIGD3, DMRT1, TMIGD2, ANKRD31, SIGLEC11, ABCA13, SIGLEC15, GH1, INCA1, HHIPL2, SUPT4H1, RPA4, DRD4, PLET1, TIGD3, GABRR3, AQP6, FAM209B, AQP7, C11orf91, TTC9B, CCDC184, ALOXE3,
IL1B, EFCAB9, ZCCHC12, EBLN1, MRLN, KLK5, RAD21L1, DND1, SLC22A31, CFP, PAQR9, ANGPTL4, FAIM2, SHISA3, IL32, SERPINB8, ACSS1, C5orf47, LOXL4, TTC22, OR6B1, KRTAP13-4, MAFA, EVI2A, ZNF534,
RASGRF1, PPP1R3G, TGM1, HPCA, LY6G5C, PAG1, TLCD2, XIAP, OR56B4, CLCNKA, EIF3CL, TMX2, RIBC2, TEX38, NELL1, TOR4A, TUBA1B, HPGD, LRP2, TAS2R30, B3GALT5, PAIP1, KLHL32, ARLN, H1-10,
NOSTRIN, FAM111B, TCP10L, TPRKB, DDX47, CSTF2, CENATAC, DNAJC9, OR52A1, PVALB, RPUSD2, RBBP9, MTMR9, GIGYF1, CAMK2G, CAPN2, FANCD2, TIRAP, NXT2, ARL4A, PCP4, ARHGAP32, FTH1, MEAF6, FCHO1,
LYPLA2, SSR3, ADAMTS7, ULK3, RPUSD3, UBE2T, FUOM, MID1IP1, ATP8A2, MRPL48, RFT1, CORO1B, MED28, H4C5, FBXO16, RNF19B, HIP1, MOB3A, MATN1, TRAPPC1, TULP4, ZC3H18, SLC2A4RG, KLHDC4, PSMB1,
HMGCS1, YJU2B, LRRC20, HYAL2, COQ10B, SLC44A5, CORO2B, THUMPD3, INO80D, RFNG, BCAP29, COX6C, PIGO, IDS, NAB2, ZBTB7A, CRMP1, PPP1R9A, NOSIP, DRC10, RO60, TRAF5, HSD17B2, CLSPN, TRMT1,
ANXA3, TSTD2, SERINC1, RNF123, GRHPR, ETFA, TMEM8B, SIK1

Decreased expression (133):
LZTR1, HLA-DRA, PPP1R18, ZNF25, NANOS1, SLC22A2, MMP19, ENPP4, C16orf89, PNCK, MTTP, TMSB15C, FNDC5, BRD4, RHPN1, SLC4A9, BRINP2, GPNMB, SLC8A3, INTS9, C19orf38, RASSF5, CARNS1, LOC730098, LPAR6,
HIPK4, TMEM82, SMC1B, GLB1L, ANGPT4, CPNE5, FANCI, ASB1, CISH, C16orf46, RPL29, CLUL1, H4C1, CARMIL3, HLA-DQB1, HSH2D, SCD5, ZNF112, CACTIN, ZNF628, ZNF430, RNASE4, CBX8, RASGRP4, MROH7,
PCDHA6, WSCD2, BSDC1, RGL2, TIMM44, TRAPPC2, NPTXR, VPS39, EXOC1, DGKQ, FBXL4, FNDC4, PLA2G4A, RASA3, LDLRAD4, CHTF18, SH3RF2, PCDH15, H2BC26, CYP3A5, NFE2L2, FNTB, IGHMBP2, MTMR3, COX6B2,
MTCH1, KRAS, ATP2C2, EVA1B, GNAZ, WFIKKN1, ALDH2, NETO2, RFXANK, KCNC3, RTKN2, SEC24B, MYB, ITLN2, GPATCH3, ATP10A, TMEM250, NPY1R, ZNF814, TMEM51, SDHD, ARHGAP23, UBA52, ONECUT1, EXOC8,
ABHD5, ARL17A, COBL, NAGA, EIF4A2, SPACA6, NPL, CCDC80, WDR11, FICD, ZNF829, ACADS, CEP43, H2BC12, NEK11, MAP3K15, MRPS12, AASDHPPT, ASAP3, BAG3, SULT1A1, STAT1, KDM4C, SLC6A6, LDB2,
COL6A2, INTS7, COL4A2, CYB5D2, POLH, CARNMT1, NEMP2, UNC13B

Gene set: CTH
cystathionine gamma-lyase. This gene encodes a cytoplasmic enzyme in the trans-sulfuration pathway that converts cystathione derived from methionine into cysteine. Glutathione synthesis in the liver is dependent upon the availability of cysteine. Mutations in this gene cause cystathioninuria. Alternative splicing of this gene results in three transcript variants encoding different isoforms. [provided by RefSeq, Jun 2010] (NCBI Entrez Gene Database, 1491)
